# EPHA2 knockdown 96h PC3

Organism: Homo sapiens
Source: Enrichr library L1000 Kinase and GPCR Perturbations
Set type: genes differentially expressed after knockdown, knockout, mutation or overexpression of the named gene
Resource: https://clue.io/

Up-regulated or higher (300):
ABL1 ACOT11 ADAM20 ADAM3A ADGRB2 ADORA1 ADRA1B ADRA2B ADRB1 AGFG2 ANKRD7 AP3D1 AP4S1 APAF1 APBA3 ASB4 ASIP ASMTL-AS1 ATP2B3 ATXN7L1 AVPR2 B3GAT3 BCAP29 BEGAIN C22orf31
CACNA1F CACNA1G CADM3 CAMKV CAPN10 CAPN11 CCDC40 CCDC57 CCIN CCT8L2 CD300A CDK5R1 CDK6 CDKL5 CDON CEP290 CETN1 CFAP74 CHRM5 CHRNA4 CHRNA6 CHRNB3 CHRNG CIB2 CNTN5
COX10 CRACDL CRYBB1 CTAGE1 CTNS CYLC1 CYLC2 CYP2D6 DBF4B DCAF15 DCTN1 DDX27 DGCR2 DGCR5 DHDDS DHX57 DLGAP1 DLGAP2 DMRT1 DNAJC28 DNASE2B DOC2B DRD1 DRD2 DSCR4
DUS1L DUSP21 EEA1 EMX1 EPCIP EXOC7 F2RL3 FAM182B FAM66D FBXO41 FBXW10B FCGR1A FGFR4 FLJ20712 FLT4 FOXE3 FSHR GAGE1 GAPDH GAS8-AS1 GK2 GML GNAT1 GP5 GPLD1
GPR137 GPR173 GPR50 GRIK4 GRIN1 GRIN2B GRM1 GSTT4 HCN4 HCRT HHLA1 HNF1A HNF4A HOXA6 HOXD12 HOXD9 HS6ST1 HSD17B10 HTN1 HTR1B HTRA2 HYAL4 HYDIN IFNA2 IFNA8
IFT54 IL5RA IP6K1 IRGC ITSN2 JAK3 KANK1 KCNC4 KCNJ14 KCTD2 KIDINS220 KIF25 KLHL1 KLHL22 KMT2D KRTAP4-7 LAMA1 LBX1 LCAT LMF2 LOC100130331 LOC100130741 LOC100131298 LOC100288594 LOC284244
LOC400084 LPAL2 LRIT1 LRPPRC LYZL6 LZTR1 LZTS1 MAFK MAGEB4 MAPK4 MC2R MCFD2 MCM3AP MLN MMP20 MMP27 MTHFR MTMR3 MTNAP1 MTOR NDST3 NEUROD4 NHLH1 NHLH2 NOSIP
NOX3 NPR2 NUDT9 OCLM OGFOD2 OPRD1 OR10J1 OR1G1 OR2B6 OR2H2 OR2J2 OR2S2 OR2W1 OR7C2 PAX2 PAX4 PAX8 PCDHA2 PCDHB1 PDPR PEX16 PHLDB1 PHLPP2 PKLR PLA2G15
PLA2G2F PLA2R1 PLCB2 PLEKHM2 PMCHL1 PMFBP1 POU3F3 PPARA PPIL2 PPP6R2 PRDM2 PRDM5 PRDM9 PRO2012 PRR14L PSG1 PTPN21 RAD54L2 RANBP10 RAPGEF1 RBM19 RBM48 RBM6 RECQL5 RFPL3S
RGS7 RNF17 RNF8 RNPS1 RPIA RPL6 RPL7 RPS19 RUNX1 RXRB SAFB2 SARDH SBF1 SCAND2P SCAPER SCNN1D SCUBE3 SEMA6B SEPTIN4 SHPK SIGLEC6 SIRT4 SKIC2 SLC12A4 SLC22A13
SLC28A3 SLC38A7 SLC5A4 SLC7A4 SMAD5-AS1 SMG6 SMIM2 SNHG20 SNTG2 SP3P SPACA1 SPRED2 SYCP1 TACR3 TAF6L TAS2R4 TAS2R7 TBC1D22A TBCD TCP10L TECTA TEX12 TEX15 THPO TMEM120B
TMEM143 TMSB10 TOP3A TOP3B TOPORS TRBV10-2 TRGV5 TRHR TRIM46 TRIM48 TSKS TTTY2 UNC5C USP22 VIPR2 WNT3 WNT6 WNT8B XPNPEP1 XYLB ZIM2 ZNF280B ZNF335 ZP2 ZPR1P1

Down-regulated or lower (300):
RPLP2, RPS13, AKAP5, LOC100127886, NOL3, RPL3, FGF18, THAP11, ART1, SAP18, N4BP2L2-IT2, S100P, RIPK1, PBOV1, RPS3A, TNK1, CRYGA, CBX8, PFDN1, MAPK8, PWAR5, WDR5B, STK38, B4GALT4, OPN1SW,
UBAP2L, PARVA, ZNF484, HOXB8, ZNF208, CUL4A, SUPT20H, C5AR2, HADH, SDHAF1, MCF2, SEC14L3, CYP2A13, TACR2, LOC644450, PDE6C, COL19A1, NRDE2, GABRG3, C11orf16, SNAPC5, PART1, MIA2, RPS4X, HLA-DRB4,
ZNF814, ZNF780B, UEVLD, CHCHD2, CDK13, NIN, BRPF1, PNLIPRP1, COX8A, RPL12, BLVRA, SDHB, ITGB1, MTMR14, ZNF132, ACTG1, FAM149B1, CRYGD, PDCD6, SPIN2A, GNL3LP1, GPN2, ALDOAP2, MCHR1, N4BP2L1,
MC3R, FAM86C1P, HEXA-AS1, RPL18, ST3GAL4, LDB3, STK24, MAP4K4, RPL35A, SNRPD1, DCTD, ZNF224, TIMP1, ALOX15, RPS29, HMGB1, PLEKHG3, IAPP, DMC1, ZNF493, TNR, PLA2G3, HAUS5, SH3BP2, ARHGAP12,
MYLK3, RAVER2, SLC25A30, DUS4L, ATXN3L, CROCC, GJA8, CACYBP, ZFYVE9, WNT1, LRAT, KXD1, MTMR8, ANKRD40, NAG18, OGG1, PCDHGA11, ZNF440, S100A13, GRAMD1C, ANXA2P1, ZSCAN12, IL9, ST8SIA2, SLC19A4P,
GIPR, HTR7P1, KRTAP1-3, GSC2, LCN1, ARHGEF26, MCUR1, ZNF41, FAM224A, ANKRD10, KATNBL1, EFCAB11, KCNA2, POPDC2, TAPT1, LAT2, FUT6, GALK2, IL3, QTGAL, CCKAR, NUDT13, MED6, TRDN, PCDH1,
MYL3, FLJ11292, DDR1-DT, NRF1, ZNF623, TBX6, LOC100287483, RPE, TUB, MUTYH, RHEB, GNAS, FADD, CACNA1S, SCN7A, PRKG1, NDUFAF5, PYGO1, KCNA6, GFRA3, KNOP1, FOXJ2, TRAV8-3, PICALM, NRP1,
SIRT5, ZNF506, SMC1A, ETV2, PCDHA5, TCP10L3, FMO6P, FNBP4, SLC34A1, GEMIN8, PRKG2, NDUFA2, ROM1, TSR2, LOC100507164, FRMD4B, COQ8B, GSTA3, NPHS1, PAPOLB, GLP1R, NR2E3, FAM13C, ERICH1, COA1,
LINC00260, HERC4, ZC3H7B, DPY19L1P1, GSTA1, EPHB4, CNDP2, MYOZ1, TUBGCP3, MED18, TADA3, TACR1, KERA, OPRM1, ATG10, CASQ1, ADAMTSL2, ZNF221, MMP16, DMWD, EXOSC1, RPL10, PARP4, ZNF549, IL2,
BRD7P3, HS3ST1, RAB7A, MTNR1A, C3orf36, PKD1L1-AS1, DCUN1D2, TBX5, IFNA10, STXBP5L, EEF2KMT, NRAP, KCNJ13, TMEM212, PPP1R3A, EPM2A, CATSPERG, LOC100287590, PARD6B, PVT1, CYSLTR1, BAG3, ADRA1A, HMG20B, OR7E87P,
CADPS, ZBTB35, CREBZF, PRMT2IP, NUDCD3, OR3A1, OR2F1, SERBP1, FOXD2, CACNA1C, MTRF1L, CFAP68, TMPRSS15, TRIM31, EMSY, KRT36, RHO, FAM153A, CD40LG, ACTN3, APP, PIK3R4, PCDH11Y, CTAGE9, BZW1,
RAD23B, ARHGEF15, ANXA2P3, C14orf93, YIF1B, CHMP4A, YY1AP1, TIMELESS, PRKAA1, ITPR3, LRRC75B, CPNE7, MIR622, NOL10, RFX3, MUSK, IL17A, RAB30, ATP11A, NFYB, CARS2, DDO, ALDOA, RBM26, CABP2
